Set: fosfosal
Species: Homo sapiens
Database: Harmonizome dataset LINCS L1000 CMAP Chemical Perturbation Consensus Signatures
Set type: small molecule perturbation
Association: gene-small molecule associations by differential expression of gene following small molecule perturbation
Measurement: gene expression by L1000 assay

Increased expression (1):
SNAP25

Decreased expression (1):
- MAMLD1 (mastermind like domain containing 1)
